# MCF7 S3I-201 100NM 24H

Organism: Homo sapiens
Source: Enrichr library Sciplex Drug Perturbation Signatures 2025
Set type: genes differentially expressed after treatment with a drug or compound
Resource: https://jaspar.elixir.no/

Up-regulated or higher (498):
AAMP, ABCC3, ABHD11, ABI1, ACAD10, ACVR1B, ADAMTS19, ADIPOR2, ADRM1, AEBP2, AGPAT3, AHNAK, ALDH5A1, AMZ1, ANAPC11, ANAPC5, ANK3, ANKRD12, ANKRD13D, ANKRD50, ANP32B, AP1B1, AP1G1, APPBP2, ARF1,
ARHGAP12, ARHGAP32, ARHGAP5, ARL15, ARTN, ASAP2, ASTN2, ATOSA, ATP5F1E, ATP6V1A, ATP6V1C1, ATP6V1G1, ATRX, ATXN1, ATXN2, AURKA, BASP1, BBX, BRAF, BRCA2, BRD2, BRD4, BRWD1, BTN3A3, BUB3,
CALCR, CALM1, CALM2, CAMK1D, CAP1, CAPNS1, CAPZB, CBR4, CBX5, CCAR1, CCDC6, CCND1, CCNY, CCT5, CD24, CDC123, CDC42BPA, CDC42BPB, CDK12, CENPB, CENPT, CEP350, CHD1, CHD3, CHD4,
CHD9, CLDN4, CLOCK, CNKSR3, CNNM2, COL4A5, COL5A1, COPS2, COX5B, CRK, CSDE1, CTNNA1, CUL2, CXXC5, CYRIB, DAND5, DCAF6, DCDC2, DCLK1, DDAH1, DDX24, DDX49, DECR1, DEK, DENND2C,
DLGAP3, DMTF1, DOCK1, DOCK8, DPYD, DSCAM, DSPP, DST, DYNC1H1, EEA1, EEF1A2, EEF2, EFCAB14, EIF2AK2, EIF4EBP2, EIF4G3, EIF5B, ELOF1, ENO1, ENSA, EP300, EPB41L5, ERBIN, ERC2, ERCC6,
EXOC4, EXTL3, FAF1, FAM133B, FAM193A, FAM20B, FBH1, FBXO28, FBXO46, FKBP4, FLNA, FLOT2, FMR1, FREM2, FTH1, FTL, G3BP1, GABPB1, GAPDH, GATA3, GFUS, GIPC1, GLI3, GNAS, GOLGA4,
GOLGB1, GPATCH2, GSK3B, GTF2A1, GTF2I, H2AJ, H2AX, H2AZ2, H3-3B, HDGF, HERC3, HIGD2A, HLA-B, HLA-E, HLTF, HMCN1, HMGB1, HMGN1, HNRNPA0, HNRNPA1, HOMER2, HSP90AA1, HSP90AB1, HSPA8, HSPBP1,
HUWE1, IMMT, INPP4B, INSR, INTS2, IRF2BPL, ISG20L2, ISOC1, ITFG2, IVNS1ABP, JMY, KAT6A, KAT6B, KATNBL1, KCNK6, KDM4B, KHSRP, KIF1B, KLF3, KLHDC4, KLHL28, KLHL36, KMT2A, KMT2C, KNL1,
KPNA1, KPNA4, KPNB1, KRT8, KTN1, LAGE3, LAMP2, LARP1, LARS1, LITAF, LMBR1, LMNB1, LOC112694756, LPGAT1, LPP, LRCH1, LRIF1, LRRC58, LY6E, MAN2A1, MAP3K20, MAP3K21, MAVS, MAZ, MBNL2,
MCM4, MED13, METAP2, MKKS, MKNK2, MLLT10, MORF4L2, MPZ, MRPL13, MRPL57, MRPS21, MRTFA, MRTFB, MTDH, MTPN, MYH14, MYH9, MYL12B, MYL6, MYO1D, MYO5A, MYO5C, NADK, NBAS, NBEA,
NCAPG2, NCKAP1, NDUFV3, NEDD4L, NFATC2, NFIB, NHERF1, NICOL1, NPM1, NR2C1, NR2F2, NRF1, NRG3, NSD3, NUCKS1, PABPC1, PAN3, PARD3B, PARK7, PARP1, PCLO, PCSK6, PDS5B, PDXK, PEBP1,
PEDS1, PGCKA1, PGR, PHACTR2, PIK3R4, PITPNC1, PKN2, PLCB1, PLEKHB2, PLK2, PLP2, POGZ, POLA1, POLK, POLR2L, POTEF, PPCS, PPP1R2, PPP2R5C, PRKAR1A, PRKAR2A, PRKCZ, PRPF38B, PRPF40A, PRR11,
PRR14L, PRRC2C, PRXL2A, PSMA7, PSMB4, PSMD2, PTBP1, PTBP3, PTMA, PTPN12, PTPN3, PTPRE, RAB3D, RABEP1, RABGAP1L, RACK1, RAD21, RAD23B, RAD51C, RALGAPA2, RAPGEF1, RARS1, RB1CC1, RBM3, RBM47,
RBM6, RBPJ, RDX, RERE, REXO2, RLIM, RNF103-CHMP3, RNF115, ROBO1, RPAP2, RPL10A, RPL12, RPL13A, RPL14, RPL15, RPL18A, RPL19, RPL21, RPL30, RPL32, RPL35, RPL35A, RPL37, RPL37A, RPL4,
RPL6, RPL7A, RPLP0, RPLP2, RPS12, RPS14, RPS15, RPS17, RPS18, RPS2, RPS23, RPS27A, RPS3, RPS6, RPS6KB1, RPS7, RPS8, RPSA, RRP7A, RSL1D1, RTF1, RUNDC1, RYBP, S100A10, SACK1B,
SAMD1, SCAP, SECISBP2L, SEPTIN11, SEPTIN7, SERBP1, SET, SETBP1, SF3B3, SFSWAP, SGCG, SGMS1, SH3D19, SH3GLB2, SHANK2, SIDT1, SIN3A, SKA2, SLC12A9, SLC19A1, SLC25A24, SLC25A26, SLC2A4RG, SLC38A9, SLC39A11,
SLC7A2, SLC9A2, SLF2, SLTM, SMARCA4, SMARCC1, SMARCD2, SMC3, SMC4, SOX4, SPECC1, SPIDR, SPIRE1, SPPL3, SPTLC2, SRRM2, SRSF11, STAM2, STARD10, STARD13, STIP1, SYNE2, TADA3, TANC2, TBCK,
TCF7L2, TGFB2, THOC2, THOC7, THRAP3, TIAM1, TLE5, TLK1, TMED8, TMEM120B, TMEM192, TMEM260, TMSB10, TMSB4X, TOB1, TOM1L1, TOP1, TOPORS, TOR1AIP2, TPT1, TPX2, TRIM25, TRIQK, TRPM7, TRRAP,
TSC22D1, TTC23, TTC28, TTC3, TUBA1B, TUBB, TUBGCP2, UACA, UBE2G1, UBE2L3, UBL4A, UBXN4, USP1, USP37, USP4, USP48, USP7, UTP14C, UTRN, VEZF1, VOPP1, VPS4A, VPS72, WDR43, WIPI1,
WWP2, XIAP, XRCC5, YME1L1, YWHAB, YWHAG, YY1, ZC3H13, ZC3H4, ZFC3H1, ZFP36L2, ZFR, ZHX1, ZNF124, ZNF217, ZNF254, ZNF292, ZNF385B, ZNF394, ZNF512B, ZNF609, ZNF623, ZSWIM8

Down-regulated or lower (499):
NCAM2, NUDCD1, SRSF4, GRHL2, PPP2R5E, RSU1, PICALM, SASH1, UBE2B, PARD6B, EEIG1, UVRAG, MACROD2, SEPTIN6, PPP2R2A, APOD, FMN1, ODR4, NOS1AP, SLC2A10, SLCO3A1, HNRNPAB, SIPA1L1, XBP1, SCAF11,
LATS1, SULF2, LDLR, SSR2, VMP1, ARFGEF2, MAGT1, THSD4, SETX, ALG8, DYNC2H1, FBXW11, TM9SF3, THRB, ESR1, BMP7, FHIP1A, AGO3, MLXIP, COG5, XPO1, SLC7A5, NOTCH2, PRPF40B, NME1,
STK24, ICA1, FOXP1, RC3H1, MREG, KMT2E, GEMIN5, DUS2, MCCC1, SLC52A2, DIDO1, ARID4B, GATAD2B, KHDC4, USP34, MACF1, RRP12, OGA, XYLT1, CCDC47, CHCHD3, RAB21, CMSS1, ATXN7L1, CASK,
LIN54, CD9, ROCK1, ASPM, NINJ1, ANKS3, LRP10, ALCAM, STRN3, GOLPH3, MTA3, CEACAM5, LNX1, UBR5, POLR2A, ZNRF3, RUNX1, CCDC170, OSBPL10, CNOT4, ZFAND3, ANO10, AP3B1, BAG6, CUL5,
PRKCE, DICER1, VAPA, DTD1, ABL2, IGF1R, EIF3D, TMEM165, PPM1H, SLC39A6, CA12, LAPTM4A, BRIP1, SCFD1, CLSTN2, HIVEP3, COXFA4, DLG5, AGR2, GNA12, SERP1, ZSWIM6, TPM4, MPG, USP32,
SDK1, CCNL2, PSEN1, CLN6, RPL23A, CELSR2, SRGAP1, NECAB1, DNAAF9, TBL1X, PDCD4, PBX1, ELP2, AMBRA1, PBRM1, GTF2F1, CYP1B1, VPS13C, CAMKMT, MSL2, GFRA1, PITRM1, VPS35L, SIL1, FRMD5,
DEAF1, SPATS2, RHEB, XRCC4, MAP3K1, SCD, RNGTT, RUFY1, ENOSF1, DENR, USP25, CDPF1, CST3, SVIL, NHSL1, ITGAV, ANKIB1, FBXL17, KIF2C, NEO1, RASGEF1B, SPIRE2, NRCAM, HS3ST3A1, TMEM64,
SLC9A1, GSE1, ACER3, RHOD, ASH1L, ARID1A, ZRANB1, WDR36, SYNGR2, PUM2, SENP6, GPRC5A, KCMF1, GNAQ, VAV2, MUC16, AKAP8L, RCC1, GARNL3, SIRT1, BCAS3, NEMF, CHD6, CDC27, KRT80,
GART, DDX5, ANKS1B, SMURF2, ATAD2B, RANBP17, APLP2, RNASE3, TMEM150C, DRC8, RBM39, FUCA2, UBA2, GOLGA2, HECTD1, NECTIN2, GPC6, IGFBP4, CDC42SE2, MYCBP2, N4BP2L2, DLC1, PARD3, STX5, RMND5B,
AKAP1, EXOC6B, RERG, TMLHE, MUC1, PPP6R3, NT5C3A, SUCO, ACBD6, ACACA, YLPM1, CHFR, SYTL4, TFF1, MCCC2, FGF12, CMIP, PTMS, SDCCAG8, SECISBP2, COX6C, CDC50A, RASAL2, GSN, CPA6,
NUCB2, SIAH2, FNBP1, NLK, PCSK2, SLC6A14, DENND1A, CHSY1, ZC3H14, TAF3, VPS13A, PACS1, LRP1B, MEF2A, RAB11FIP1, PRKCI, EMP2, DNAJC1, MBD5, TLK2, MALRD1, MARCHF6, WWTR1, MEIS2, SPPL2A,
ESYT2, USP3, WASF2, VIRMA, SRRM1, SMAD5, GNGT1, GLE1, FOXK1, CALU, FNDC3A, GLYR1, MON2, TMEM178B, HIPK1, PARP6, TCF12, ITM2B, BCAS4, LOXL2, COP1, SEMA3C, MED13L, ATG7, SMYD3,
ATP11C, REV1, PCYOX1, FOXO3, UNK, SLC35F5, PLXNA4, CCDC92, PDE8A, PLXDC2, ARID2, MAP2K5, TRIM56, CDK19, RHBDD2, RNF19A, FRS2, NCOA3, SLC25A25, NXN, OSGIN2, IGFBP5, EP400, PPM1E, SMURF1,
TBC1D9, RPS21, POM121C, NCKAP5, BCL2, ADAM10, LMNA, RBM15, MRRF, MARK3, LDLRAD3, RC3H2, RTN3, EIF4G1, SHROOM3, WASHC5, TRAPPC8, ACTR3, LDLRAD4, COA7, NMD3, ELF2, TPD52, DIP2B, MROH1,
BCAS1, TLN2, RPRD1A, LRBA, AK1, TENM3, ADARB1, MYBL1, FASTKD4, STOX2, AVL9, TBCD, SOS1, KDM2A, YWHAZ, PTPRK, DNMBP, ALMS1, VAPB, TBL1XR1, MAL2, FBXO16, GPR107, HOOK2, DHX57,
FBXO11, ZSCAN5A, SCYL2, HNRNPF, ARIH1, ANKRD28, BSG, RAP1A, ETFA, PTPN14, ESRP1, SEC11A, DLGAP5, FZD6, SPNS1, ERGIC1, CFAP44, ERBB3, PARP14, NAA15, UBR4, PIK3R1, TRIO, TPD52L1, ABHD12,
CCT3, FLNB, NBEAL1, DNAJC6, JARID2, FBXW7, GTF3C2, DOCK6, NXNL2, STRBP, WWOX, RAD51B, AREG, MAP3K3, TSPAN13, FAM168B, HSP90B1, UBE2D2, ZC3H7B, ACSL3, PNKP, SIPA1L3, RNF38, CBL, PIGN,
CEMIP2, LRRFIP1, ATG9A, E2F3, MTHFD1, STAU2, BTRC, DOP1B, SLC7A1, ZFHX3, GREB1, PPM1D, FZR1, TMCC1, TCF20, CFDP1, CCDC93, AGAP1, RPTOR, CHD8, ATAT1, SAMD12, FRYL, SERPINA3, DPM1,
SERINC5, RBM4, ZNRF2, RPN2, ZIC1, UBE4B, ERBB4, PBX3, PALLD, ACTN4, TUBD1, CRY1, ATP1A4, CUX1, ENY2, EPC1, EPS15L1, LLGL2, TOM1L2, NCOR1, MAML3, NUP210L, FANCM, PDE7A, PRLR,
FANCA, FBXL20, IQANK1, SEZ6L2, COX19, COX6A1, KDELR1, CHLSN, PHKA2, PHYKPL, NCOA2, PCED1B, GAN, CRYBG1, SRPK2, CPT1A, TMEM9, AUTS2, SLC25A16, ZC3H18, CMC1, KIF13A, CANX, HADHB
